# CBX2 KO MOUSE GSE29485 CREEDSID GENE 380 DOWN

Organism: Mus musculus (genes given as human orthologs)
Source: ChEA3 benchmark signatures
Content: genes that go down after a single transcription factor is knocked out, knocked down or overexpressed (GEO study)

Genes (255):
ABHD3, ABLIM3, ACTR6, ADAM8, ADAMTS16, ADGRG1, ADM, AFF1, AK7, ALDH1A1, ALDH1B1, ALDH3B1, AMHR2, APOLD1, AQP5, ARHGAP26, ARHGDIG, ASNS, BAG3, BLTP3B, BMP2, BST2, CALB1, CAMSAP3, CBLN1,
CBLN4, CBR3, CCDC61, CCNJL, CD200, CD2AP, CD34, CDH9, CDKN1A, CELA3B, CGA, CGN, CLDN11, CLEC1B, CLU, CMKLR2, CNGA1, CNTN5, CPA1, CPA2, CPT1A, CST8, CST9, CTRL, CTXN3,
CXCR4, CYP11A1, DCLK1, DCT, DDIT4L, DMRT1, DMRTA1, DNAJC12, DOC2B, DOCK4, DRP2, EGR1, ELFN1, EPS8, EREG, ESM1, ETNK2, ETV2, EXOC3L1, EXOC3L2, EXPH5, FADS6, FDXR, FKBP9, FMNL2,
FNDC5, FRMD6, FRMPD1, FST, GADD45G, GAP43, GBP2, GEM, GK5, GLRA1, GPAT3, GPR37, GREB1, GSTA2, GSTM1, GXYLT2, HDHD3, HK1, HMGCS2, HPSE, HS6ST1, HSBP1L1, HTRA1, ICAM2, IDH1,
IDI1, IFITM1, IFNAR1, IGFBP2, IL10RB, IL15, INHA, INHBB, INSYN2B, IRX3, ITGA6, KCNE3, KCNH1, KCNT1, KCTD14, KDF1, KIF26A, KLHL23, KLK1, KRT20, KRT8, KYAT3, LAPTM4B, LDHB, LGALS7,
LGR5, LIPG, LMO2, LRRC4, LYPD6, LYPD6B, MARVELD2, MBOAT2, MCRIP2, ME1, METTL24, MFAP3L, MID1IP1, MMP15, MPZL2, MSX1, MTCL1, MYL1, MYL9, MYO5B, NIBAN1, NPPC, NR0B1, NR5A1, NRN1,
NRTN, NUCB2, ORC1, PANK1, PF4, PGBD5, PGLYRP1, PHLDA1, PIK3R3, PKIG, PKP2, PLAAT3, PLBD1, PLD1, PLEKHA2, PLEKHB1, PLVAP, PLXDC1, PLXND1, PNLIP, PNLIPRP1, PNLIPRP2, POPDC3, PPARA, PPBP,
PPCS, PPP1R14A, PRR13, PTGR1, PTPRO, RALGPS2, RARRES1, RASA3, RASEF, RASGEF1B, RASGRP3, REC8, REEP1, RGCC, RGN, RGS2, RIMKLA, RMDN2, RMST, RND2, RNF128, RNF19B, RPH3AL, RUNX1, SAT2,
SCARA5, SEL1L3, SEMA7A, SEPTIN4, SERPINI1, SGK1, SH2D4A, SHISA2, SIGLEC5, SLC37A2, SLC45A3, SLC5A10, SLC7A2, SLITRK1, SMCP, SMOC1, SMPDL3B, SMPX, SNCA, SOX17, SPHKAP, SPINT2, SPP1, SPRR2D, SPSB4,
STAMBPL1, STC2, SVOPL, SYBU, TAF7L, TEX15, TGM3, THBD, TKT, TMEM174, TMEM184A, TMEM35A, TMEM50B, TMPRSS13, TNFRSF19, TPH2, TRHDE, TSPYL5, TTC38, TTC39A, TUBB1, TULP2, TXNDC2, VAV3, VGLL2,
VNN1, VSIG10, VWCE, WIF1, WNT6
